Organism: Homo sapiens
Source: Enrichr library LINCS L1000 Chem Pert
Set type: genes differentially expressed after treatment with a drug or compound
Resource: https://clue.io/

Up-regulated or higher (174):
DCAF11, KCNJ12, ARIH2, CTSB, PLCE1, TBC1D1, CFH, ETV2, TMEM59L, ACSBG1, CAPG, PNP, ZNF93, ATP2B1, FYN, ADH5, DTL, COLGALT2, H2BC8, TANC2, IFNGR1, DDX31, ARL4A, CRY2, ELAVL2,
FOXC2, EIF5B, TMEM106C, CDC20, HTR3A, ERLIN1, NT5C, PDK3, ACTG1, CBLL1, CCDC106, PGM1, ZPBP, HMX1, BHLHE40, RFC5, NPM1, CREB3L1, CALU, XRCC4, ASMTL, AKT1, FOXF1, CCL18, AMACR,
CDKN2D, SYK, RAD50, TRIM13, PSMB5, CEP83, CAV2, ARHGEF3, SLC25A13, GNAZ, TAF4, ACSL1, ZP2, OGFRL1, UBE2C, CYP2W1, PKP3, ZNHIT1, TP53, FAIM, FZD3, SYNGR3, H2BC21, CEP164, HEMK1,
GMFB, APC, SH3BP5, SMC1A, LIG3, GNL3L, KAZN, LOXL1, SNCA, ATXN10, CALM1, ZNF148, IFT122, SNHG32, CTNNAL1, ALG12, CRTC3, ATRAID, C5, ITPR2, PMM2, APOE, DCTD, LAP3, GSTT4,
AP2S1, ARID5B, ITGB5, CDHR1, IDUA, CNTNAP2, CSF2RA, DDIT4, KAZALD1, FBXL6, IQGAP1, FOXM1, IL21R, ZRSR2, CDH3, HSD17B11, ENPP1, UBQLN2, REEP5, APBB2, HSPA13, CDK18, ZWILCH, STXBP1, CYLD,
ACAA2, NRL, CCR9, HUNK, VWA7, DDB2, CAV3, ARPC2, ZWINT, GDF10, ADCYAP1, HLA-DRA, HTR5A, GPATCH8, F11R, HLF, HINT1, MAGI1, HYMAI, CEP72, CEP76, KCNK1, TAF1A, RPA2, HSP90B1,
CCL25, IDH2, ENDOU, FOXI1, HLA-DRB4, ENC1, NR1H2, ITPR1, DGAT1, FAH, EFNB2, CDC14B, ASRGL1, LMF2, ARHGAP12, PTK2B, BAP1, HSPA1L, HSPH1, MBNL2, KIRREL1, APEH, DICER1, CPD

Down-regulated or lower (307):
AGXT, HROB, ATP9A, CDH8, GABRA5, GABPB1, ANKRD12, ADGRE3, SACK1E, ABCC8, NRTN, CRYBB1, DAXX, CACNG1, CELA2B, GOLGA7, SATB1, CHI3L1, BCAP29, ASB1, CHN1, CCT3, ATP6V1D, H2AC6, H2AC4,
OXCT1, ADAM3A, FLJ11292, ATP6AP2, GDF2, ADCY1, CYB5B, H2AC8, GPR161, PSME2, CMPK1, CLDN9, CCT8L2, WASF3, CYP2C9, FOLH1, GPX7, NET1, BCAR3, GPR25, ZC2HC1C, FBRS, H1-10, FRAT2, AP1M2,
NUCB2, DNAJA2, ARHGAP26, KIFBP, GPLD1, APAF1, FGFR2, BMAL1, EPHB4, C9ORF38, ATP5MJ, AP3B1, ADGRB3, ADI1, RPN1, RRP12, ATP6V1A, MGRN1, CD6, WIPI1, GSTA1, LAGE3, PRUNE1, FGF18, APP,
GNA11, ARHGDIB, CIC, IL1B, ERI2, BMP3, DPY19L2P2, AAGAB, ATP6V0A1, PTPN21, AP1S1, DLX4, ACOT13, EFCAB14, USP7, CLPP, ADRB2, ANKRD36BP2, APPBP2, ARL6IP4, DNPH1, ARFRP1, GPM6A, ARMC8, BABAM2,
ARSB, BTN3A1, GORASP2, GUCA2B, WNT6, ATXN7L1, GNAS, FKBP14, GPR37L1, CNIH1, HARS2, FXYD3, FRZB, KYAT3, CHD7, GRAMD1C, AMH, GMPR2, GUCY1A2, HAMP, GMIP, CNTLN, CES3, CHKA, PIP4K2B,
IKBKE, CXCL2, APBB2, CIITA, HNRNPC, GAS7, AMD1, CD84, CALR, EIF4G1, GAST, HMGCS1, TIMM17B, ARPP19, AKTIP, MINDY1, TFDP1, DENND1B, TOR1A, IKBKB, MAPKAPK5, COL5A1, CD7, EED, ASB8,
H2BC9, FCAR, ANKLE2, H2AZ2, ARHGAP35, CHD3, ANKRD27, ENOPH1, EGFR, CMA1, ATP6V0A4, CPA2, ASTN1, GML, ELMO1, AP3D1, BAD, CLPTM1, DPY19L1, EIF3M, BDH1, ARFIP2, HES1, DNAJC1, MAPK9,
CDC14A, ARHGEF40, GK, ALAD, ANK3, C2CD2, DDR1, KCNK15, ATP8B4, COA1, ATM, ADH5, FRAT1, ADGRF5, BBS10, ALOX12, PPP1R13B, ATP2A2, SMC4, ABHD2, ANKHD1, CADM4, BACH1, ACTB, STAT5B,
ATP2A3, DEGS1, CLCNKB, GJB5, CASP10, FUBP1, ADSS2, ARL1, ELSPBP1, AP4S1, DNAJC4, LSR, ACTR5, PGGHG, CLEC5A, FLAD1, GATA3, ANXA3, BID, ALOX12B, CNOT4, CACNG2, CYP2D6, BCL6, RPS6,
ADD3, FERMT2, CDC16, DDOST, CDH18, ANXA5, PLEKHJ1, DNAAF1, COX5B, COL4A6, GTF2A1, ABCC6, ANKRD2, TGFBR2, B4GALT4, CPNE3, RAB31, CDYL, LRRC41, CENPA, DBN1, CDHR5, TRAPPC6A, EVA1B, ATIC,
ITGB5, CDKL5, FUT2, MYL9, FKBP15, CEP97, DCAKD, AKAP13, HPCA, WIPF2, CLSTN1, CYP1A1, TRAM2, CENPN, GTPBP4, ADAM5, DNASE2, DUSP3, GPATCH3, CDC123, DENND5A, DHX9, ADCY2, BLZF1, NPY,
NENF, NRSN2, ESRRA, BAHD1, GABBR1, ARHGEF10, CNTNAP1, CAPRIN1, CIAPIN1, DUSP14, H2BC5, SPTAN1, NIBAN1, CAPNS1, TENT5A, DTX3, GAP43, RETREG2, ASNS, UFM1, PAK4, KSR1, GNB3, PTPRC, CD47,
GRK3, NALF2, GFI1B, ARAP3, CD86, LAMP1, GABRG2

Gene list: CPC006 MCF7 24H-bjm-ctd2-9-10.0
